Gene set: clozapine-4453
Species: Homo sapiens
Database: Harmonizome dataset CMAP Signatures of Differentially Expressed Genes for Small Molecules
Set type: small molecule perturbation
Association: gene-small molecule associations by differential expression of gene following small molecule perturbation
Measurement: gene expression by microarray

Increased expression (100):
NSD3, PTPRCAP, TOX, FCAR, SLC7A1, LILRB2, GPRASP3, CD52, NRG1, CACNB1, MSLN, KLF13, CADM3, LAX1, RNASE2, UNC93A, IL12B, MAP2K7, DDR1-DT, CAMKV, MED25, ANGPTL2, HGF, LRP4, ESR1,
BAZ2A, CCL27, AHSG, SULF1, SLC17A2, GRM8, CTLA4, MRC2, GSTT4, NCAPH2, CYP2J2, ADAM28, KLK12, ZNF440, SLC11A1, CYP1A1, TEF, ACO2, ARSA, HAMP, EIF3F, PAX5, PAGE4, SCNN1D, PYY,
ITGB8, RGCC, NPY6RP, GAD2, SLC15A1, DGKE, SPAG8, KHK, ATN1, CALB2, ADH1B, RNF208, CD6, H3C7, CMAHP, HNF4A, FGF6, DDX3X, PPP2R2B, PGGHG, PGLYRP4, GNG4, ONECUT2, LCP2, UGT2B17,
CLCA1, HPCA, IRF4, SVIL, RUNX3, SALL1, FUT7, SPAG6, PHOX2A, GABRG3, OR10J1, EDN1, CLCN7, MAP7D3, FAIM2, PCDH12, HAO2, MS4A12, PIAS2, PIGR, DOK2, CELSR3, RUNX1T1, ADGRL3, ARVCF

Decreased expression (97):
TMEM209 PSAT1 TUBGCP5 GPR176 GUCY1B2 CWF19L1 DNAJA4 PORCN PER3 HYMAI CHMP1A MTNAP1 PECR ERF ASH1L ZNF197 QSER1 GLDC MCRS1 MXD3 EML4 POLM ZNF37BP C5 ST3GAL5
CNTLN TRIM45 C14orf93 ADGRB2 ZNF573 SUGCT TCTN1 HDHD3 ALPK1 BTBD8 CLUHP3 CLN6 YY2 BMP4 PAK3 POLL ALDH3B1 BEX1 ZNF442 DHX38 CCNO LINC00597 CLDN11 RNF25 TAF15
IFI30 MTA2 CHST11 SLC43A1 CBL CFAP45 OSMR XPNPEP3 HROB KMT5A RAB3IL1 ERCC4 NUS1P3 THRAP3 DBNDD1 PLA1A S100A3 CD70 HDAC11 ABHD4 CHST12 LRRC37A4P C1R GPRIN2 C1QTNF3
SCMH1 COBL LMTK1 MOXD1 ATG16L1 ACTG2 TRIM25 IL33 TUBA3C MUM1 ZNF141 BNC1 PIK3R2 ZC2HC1C PAX9 CAMKMT PHEX GRAMD1C THOP1 IL12RB1 CIDEC LRP3
